Gene set: BD-46-RY02_1uM
Species: Homo sapiens
Database: Harmonizome dataset NIBR DRUG-seq U2OS MoA Box Gene Expression Profiles
Description: Dose=1uM, Indolophenanthridine, Dopamine D1 Agonists targeting DRD1 (Novartis, 58144)
Link: https://pubchem.ncbi.nlm.nih.gov/compound/58144
Set type: drug perturbation
Association: gene-drug perturbation associations by differential expression of gene following drug perturbation
Measurement: gene expression by RNA-seq

Increased expression (2):
- BCO1 (beta-carotene oxygenase 1)
- PGP (phosphoglycolate phosphatase)

Decreased expression (2):
AP1G2, ING1
